Organism: Homo sapiens
Source: Harmonizome dataset Tahoe Therapeutics Tahoe 100M Perturbation Atlas
Set type: drug perturbation
Association: gene-drug perturbation associations by differential expression of gene following drug perturbation
Measurement: gene expression by RNA-seq

Increased expression (100):
KCNMA1 SLC35F3 MTSS1 INTS6 LMO7 RAI14 IL1RAPL1 HIVEP3 HERC4 PDLIM5 DPYD EXT1 PLS3 GBE1 ABI3BP RNF217 NAV2 ABTB2 HMGA2 ESYT2 ANO1 NRIP1 GRB10 PTK2 ASAP1
MBOAT2 HIVEP2 ANXA1 FUT8 ZCCHC7 ALCAM NFATC2 AKAP13 PALM2AKAP2 DOK5 HIVEP1 CALB1 LAMC2 FRMD6 RASAL2 ZEB1 N4BP2L2 ASAP2 VEGFA PEAK1 FNIP1 HSP90AA1 FAM107B HDAC9 ARHGAP24
SPIRE1 RAD51B EFNA5 CDK6 BACE2 ADAMTS6 PICALM ANKRD28 CTBP2 ZSWIM6 CSMD2 MEGF6 PPARG RABGAP1L SEMA5A CUX1 ARHGAP21 FNDC3B THSD4 LRP1B SOX5 EZH2 FBXO11 ABLIM3 NPAS2
AGAP1 KDM4C NEBL PTPRG UTRN IMMP2L SDCCAG8 FTH1 KLF12 CELSR1 INPP4B ERBIN MAML3 IRAK2 PDE4D SLC5A3 SSH2 SLCO1B3-SLCO1B7 ZRANB2 PRKAG2 ATP2B1 COL5A1 CDK13 ITPR3 BAZ1A

Decreased expression (100):
- FLNB (filamin B)
- CD55 (CD55 molecule (Cromer blood group))
- B2M (beta-2-microglobulin)
- TIMP3 (TIMP metallopeptidase inhibitor 3)
- TMSB10 (thymosin beta 10)
- GAPDH (glyceraldehyde-3-phosphate dehydrogenase)
- MT2A (metallothionein 2A)
- AHNAK (AHNAK nucleoprotein)
- PTMA (prothymosin alpha)
- RPS21 (ribosomal protein S21)
- BCL2L1 (BCL2 like 1)
- FOXO1 (forkhead box O1)
- ENO1 (enolase 1)
- LDHA (lactate dehydrogenase A)
- HLA-B (major histocompatibility complex, class I, B)
- KRT17 (keratin 17)
- IFITM1 (interferon induced transmembrane protein 1)
- IFITM3 (interferon induced transmembrane protein 3)
- ARL6IP1 (ARL6 interacting reticulophagy regulator 1)
- TMSB4X (thymosin beta 4 X-linked)
- RPLP2 (ribosomal protein lateral stalk subunit P2)
- NAMPT (nicotinamide phosphoribosyltransferase)
- CLU (clusterin)
- LMNA (lamin A/C)
- TPT1 (tumor protein, translationally-controlled 1)
- PGK1 (phosphoglycerate kinase 1)
- GPRC5A (G protein-coupled receptor class C group 5 member A)
- RPL11 (ribosomal protein L11)
- ITGA2 (integrin subunit alpha 2)
- YWHAB (tyrosine 3-monooxygenase/tryptophan 5-monooxygenase activation protein beta)
- ERC2 (ELKS/RAB6-interacting/CAST family member 2)
- H1-0 (H1.0 linker histone)
- NEK7 (NIMA related kinase 7)
- RPS19 (ribosomal protein S19)
- OSMR (oncostatin M receptor)
- PLAT (plasminogen activator, tissue type)
- RPS6 (ribosomal protein S6)
- S100A10 (S100 calcium binding protein A10)
- RPLP1 (ribosomal protein lateral stalk subunit P1)
- IFI6 (interferon alpha inducible protein 6)
- ZNFX1 (zinc finger NFX1-type containing 1)
- PHLDB2 (pleckstrin homology like domain family B member 2)
- EMP1 (epithelial membrane protein 1)
- PLEC (plectin)
- ANXA2 (annexin A2)
- YBX3 (Y-box binding protein 3)
- LOC112694756 (uncharaterized LOC112694756)
- CAV1 (caveolin 1)
- RPS12 (ribosomal protein S12)
- S100A6 (S100 calcium binding protein A6)
- CUL4B (cullin 4B)
- HSPA5 (heat shock protein family A (Hsp70) member 5)
- S100A9 (S100 calcium binding protein A9)
- DHRS3 (dehydrogenase/reductase 3)
- NRG1 (neuregulin 1)
- OGA (O-GlcNAcase)
- GNAS (GNAS complex locus)
- HLA-E (major histocompatibility complex, class I, E)
- SAMD9 (sterile alpha motif domain containing 9)
- ATP1B1 (ATPase Na+/K+ transporting subunit beta 1)
- RPS8 (ribosomal protein S8)
- CD44 (CD44 molecule (IN blood group))
- ANKRD33B (ankyrin repeat domain 33B)
- MYH9 (myosin heavy chain 9)
- RPS3 (ribosomal protein S3)
- RPL37 (ribosomal protein L37)
- ACTN4 (actinin alpha 4)
- PRRC2C (proline rich coiled-coil 2C)
- STC1 (stanniocalcin 1)
- CAVIN1 (caveolae associated protein 1)
- RPS13 (ribosomal protein S13)
- RPL23 (ribosomal protein L23)
- ARFGEF2 (ARF guanine nucleotide exchange factor 2)
- RPS24 (ribosomal protein S24)
- RPL12 (ribosomal protein L12)
- HSD17B2 (hydroxysteroid 17-beta dehydrogenase 2)
- SERINC3 (serine incorporator 3)
- WSB1 (WD repeat and SOCS box containing 1)
- EPHA2 (EPH receptor A2)
- IFI27 (interferon alpha inducible protein 27)
- PODXL (podocalyxin like)
- ITGA6 (integrin subunit alpha 6)
- PKM (pyruvate kinase M1/2)
- RIN2 (Ras and Rab interactor 2)
- RACK1 (receptor for activated C kinase 1)
- CANX (calnexin)
- SH3BGRL3 (SH3 domain binding glutamate rich protein like 3)
- ID1 (inhibitor of DNA binding 1)
- FN1 (fibronectin 1)
- SLC45A4 (solute carrier family 45 member 4)
- HLA-A (major histocompatibility complex, class I, A)
- CTNND1 (catenin delta 1)
- TPX2 (TPX2 microtubule nucleation factor)
- S100A4 (S100 calcium binding protein A4)
- TXNRD1 (thioredoxin reductase 1)
- KRT14 (keratin 14)
- PDLIM1 (PDZ and LIM domain 1)
- ANLN (anillin, actin binding protein)
- TOP2A (DNA topoisomerase II alpha)
- CNRIP1 (cannabinoid receptor interacting protein 1)

Set: 8-Hydroxyquinoline_Hs 766T
8-Hydroxyquinoline perturbation in Hs 766T cell line (Tahoe Therapeutics)
